BRD-K87158025_-666_ASC_24.0_h_10.0_um
Homo sapiens, Harmonizome dataset LINCS L1000 CMAP Signatures of Differentially Expressed Genes for Small Molecules

Set type: small molecule perturbation
Association: gene-small molecule associations by differential expression of gene following small molecule perturbation
Measurement: gene expression by L1000 assay

Increased expression (25):
- LMNA (lamin A/C)
- MMP13 (matrix metallopeptidase 13)
- SPON2 (spondin 2)
- TGFA (transforming growth factor alpha)
- COL15A1 (collagen type XV alpha 1 chain)
- PRAME (PRAME nuclear receptor transcriptional regulator)
- NR1H2 (nuclear receptor subfamily 1 group H member 2)
- H2BC8 (H2B clustered histone 8)
- INAVA (innate immunity activator)
- RNASE1 (ribonuclease A family member 1, pancreatic)
- ICAM1 (intercellular adhesion molecule 1)
- KDM5D (lysine demethylase 5D)
- HOMER3 (homer scaffold protein 3)
- TPSAB1 (tryptase alpha/beta 1)
- MS4A3 (membrane spanning 4-domains A3)
- COL4A5 (collagen type IV alpha 5 chain)
- HLA-DQA1 (major histocompatibility complex, class II, DQ alpha 1)
- AKR1C3 (aldo-keto reductase family 1 member C3)
- CD74 (CD74 molecule)
- DLK1 (delta like non-canonical Notch ligand 1)
- FBN2 (fibrillin 2)
- MUC16 (mucin 16, cell surface associated)
- DSTN (destrin, actin depolymerizing factor)
- 1060P11.3
- TUBB2A (tubulin beta 2A class IIa)

Decreased expression (64):
- ACTA2 (actin alpha 2, smooth muscle)
- ADD3 (adducin 3)
- ADH1B (alcohol dehydrogenase 1B (class I), beta polypeptide)
- ALCAM (activated leukocyte cell adhesion molecule)
- ARMCX2 (armadillo repeat containing X-linked 2)
- ATP6V0B (ATPase H+ transporting V0 subunit b)
- BNIP3 (BCL2 interacting protein 3)
- CA12 (carbonic anhydrase 12)
- CDH2 (cadherin 2)
- CDK4 (cyclin dependent kinase 4)
- CLU (clusterin)
- CRYAB (crystallin alpha B)
- CSTA (cystatin A)
- CXCL12 (C-X-C motif chemokine ligand 12)
- CXCL13 (C-X-C motif chemokine ligand 13)
- CXCL14 (C-X-C motif chemokine ligand 14)
- CYCS (cytochrome c, somatic)
- CYFIP2 (cytoplasmic FMR1 interacting protein 2)
- DKK1 (dickkopf Wnt signaling pathway inhibitor 1)
- DLD (dihydrolipoamide dehydrogenase)
- DNAJB1 (DnaJ heat shock protein family (Hsp40) member B1)
- DNAJC15 (DnaJ heat shock protein family (Hsp40) member C15)
- EDNRB (endothelin receptor type B)
- EFEMP1 (EGF-like fibulin extracellular matrix protein 1)
- EIF2S3 (eukaryotic translation initiation factor 2 subunit gamma)
- ETS1 (ETS proto-oncogene 1, transcription factor)
- FABP4 (fatty acid binding protein 4)
- FHL1 (four and a half LIM domains 1)
- FZD7 (frizzled class receptor 7)
- G3BP1 (G3BP stress granule assembly factor 1)
- GBP1 (guanylate binding protein 1)
- HACD2 (3-hydroxyacyl-CoA dehydratase 2)
- HBB (hemoglobin subunit beta)
- IGHM (immunoglobulin heavy constant mu)
- IL6ST (interleukin 6 cytokine family signal transducer)
- INSIG1 (insulin induced gene 1)
- KDELR3 (KDEL endoplasmic reticulum protein retention receptor 3)
- LEPR (leptin receptor)
- LUM (lumican)
- LXN (latexin)
- LY96 (lymphocyte antigen 96)
- MARCKS (myristoylated alanine rich protein kinase C substrate)
- MSX1 (msh homeobox 1)
- NRIP1 (nuclear receptor interacting protein 1)
- NTRK2 (neurotrophic receptor tyrosine kinase 2)
- PEG10 (paternally expressed 10)
- PIP4K2B (phosphatidylinositol-5-phosphate 4-kinase type 2 beta)
- PPA1 (inorganic pyrophosphatase 1)
- PSPH (phosphoserine phosphatase)
- PTGES (prostaglandin E synthase)
- RARRES1 (retinoic acid receptor responder 1)
- RGS4 (regulator of G protein signaling 4)
- S100A13 (S100 calcium binding protein A13)
- SERPINE1 (serpin family E member 1)
- SNAI2 (snail family transcriptional repressor 2)
- SOX9 (SRY-box transcription factor 9)
- SRGN (serglycin)
- STAT1 (signal transducer and activator of transcription 1)
- STEAP1 (STEAP family member 1)
- TGFBR2 (transforming growth factor beta receptor 2)
- TMEM176B (transmembrane protein 176B)
- USP22 (ubiquitin specific peptidase 22)
- YWHAE (tyrosine 3-monooxygenase/tryptophan 5-monooxygenase activation protein epsilon)
- ZBTB38 (zinc finger and BTB domain containing 38)
